# KDM4E

Organism: Homo sapiens
Source: Harmonizome dataset CM4AI KOLF21J CRISPRi Gene Perturbation Atlas
Set type: gene perturbation
Association: gene-gene perturbation associations by differential expression of gene A following perturbation of gene B
Measurement: gene expression by RNA-seq

lysine demethylase 4E (NCBI Entrez Gene Database, 390245)

Increased expression (206):
PCDHA3, OR52H1, CTRC, TMEM176B, CD160, RAX, PCDHB8, NCF1, SLC4A9, GRXCR2, MAP3K7CL, NAPSA, ATP13A5, DNMT3L, FPR1, FAM153A, KLHL34, NDRG1, HLF, ELF5, CD6, RRAD, GFOD1, S100A5, TMEM121,
PTGS2, TSHZ2, NMUR1, SPAG8, CYP4A22, EMC2, CCDC87, STX7, IL22RA1, ELSPBP1, MUC5B, SLC30A2, OPRL1, TRAT1, TRPV5, RGL4, NOTUM, DTNB, PRSS21, PRB2, LOC124905976, MT3, YPEL4, GPX5, CD300LF,
MYH8, MYH1, SLC2A5, IQCF1, PELI1, GIPC3, STING1, LRRC8C-DT, OOSP4B, ZNF593OS, H3C13, GARIN5B, GASK1B, CCN3, CCDC9B, H1-6, FOXC1, IMPG1, CCDC126, C1QTNF8, SLC9A2, OR2A12, ZIC4, TMEM236, CBLN3,
DAO, TNFRSF17, SPDYC, SBSN, FAM228B, KL, SDR16C5, RNF186, MOV10L1, ZAR1L, LRRC73, BLNK, PGA5, PCDHB11, GPR78, LRCOL1, OLFML1, ADAM7, FAM177B, CD244, GABRR1, ZNF735, C2CD4C, DSC1, CAMK2A,
CAMK2B, KLF2, CCDC154, CCL20, GAGE10, NIM1K, KCNA6, KCNS2, CTAGE4, SCML4, ISL1, HELT, PSG8, CDH22, ZNF410, PLA2G2A, ARHGAP40, GOLGA8R, SIDT1, CFP, LHX2, NT5C1B, CRHBP, KLK14, KIAA1210,
ZNF843, TFF2, SLC4A1, SLC17A8, SLC36A1, DEFA5, ART4, LANCL3, POU3F3, SLITRK1, FGF10, GLT6D1, NLRP9, FOXP3, A1CF, TEX36, GREM1, ADAM21, NLRP5, PATE2, TMEM88, HTR4, MROH2A, PRND, OR3A1,
KRTAP13-4, KCTD4, SPRN, TMEM52B, CCDC7, MBOAT4, ASCL1, DMTN, SNAI2, RNF2, GLRB, UBL3, GNPTG, TMEM260, FGD1, PLCB2, PLCXD1, INSRR, CAPS, ATP8B1, CHRNA1, RAMAC, ZNF48, CRYBG3, PIGO,
WDR17, TUBGCP6, RAD54L2, TRAP1, TRIM62, RRP8, MCTS1, TSLIG1, CA1, MYC, ELP1, AKAP13, RTN1, PGM2, XPO4, MAP7D1, ALG6, PPP1R13L, ITGB4, TRIML2, RELB, PRCP, ELP2, CERK, LPIN1,
HYOU1, AGAP5, ATPAF1, NPIPA6, RAB12, PPP4R3A

Decreased expression (91):
RBM3 CORIN CACNG3 SLCO1C1 CHAD BTBD19 ZNF534 AOC3 ABCA12 ALOX15B DNAJC28 PDCD6 DCST1 ISLR2 TUBA3D QKI AKAP14 RGPD4 HYPK B3GNT9 FAM167A LURAP1L GJA5 SH3GL3 TCP11L2
UBAP1 DES ASAP3 P2RX3 RELN ADAMTSL4-AS2 TF VWF H2AC6 TENT5C FYB2 SERPINB8 TTC22 TBXA2R GGTA1 WDR45 C1QTNF7 LY6H PKDREJ CD53 SH2D4B GABRR3 BCAS4 NRP1 CCDC97
CST3 ZFYVE28 GDPD4 CFAP119 PRRC1 ARHGEF33 LCAT FSCN3 VWC2 PARP1 DPP9 UTP23 SRCIN1 EYA3 ABCB9 RGS6 TMEM74 ATG9B PER3 PDK2 RAC2 REST P2RX5 SLC52A2 RNF139
CTRL METTL14 PRPF31 ZNF85 SLC1A2 GNAT2 DENND6B EFHB HOOK2 C13orf42 LTBP1 LZTFL1 ZNF200 SMAD5 MARS2 CHCHD7
